Organism: Homo sapiens
Source: Enrichr library Table Mining of CRISPR Studies
Set type: hits from tables of published CRISPR screens

Genes (35):
- ACOD1 (aconitate decarboxylase 1)
- BATF3 (basic leucine zipper ATF-like transcription factor 3)
- CMBL (carboxymethylenebutenolidase homolog)
- CSF3 (colony stimulating factor 3)
- ETV1 (ETS variant transcription factor 1)
- FKBP5 (FKBP prolyl isomerase 5)
- FSHR (follicle stimulating hormone receptor)
- GBP
- GCH1 (GTP cyclohydrolase 1)
- HPS5 (HPS5 biogenesis of lysosomal organelles complex 2 subunit 2)
- IL22 (interleukin 22)
- IL33R (interleukin 33 receptor)
- IL6 (interleukin 6)
- KCNA1 (potassium voltage-gated channel subfamily A member 1)
- LIPI (lipase I)
- LYG2 (lysozyme g2)
- MAOA (monoamine oxidase A)
- MMP1 (matrix metallopeptidase 1)
- MSC (musculin)
- MX1 (MX dynamin like GTPase 1)
- NEFH (neurofilament heavy chain)
- PDK4 (pyruvate dehydrogenase kinase 4)
- PSCA (prostate stem cell antigen)
- PTX3 (pentraxin 3)
- RASD1 (ras related dexamethasone induced 1)
- RPL37 (ribosomal protein L37)
- SAMD9L (sterile alpha motif domain containing 9 like)
- SEMA6D (semaphorin 6D)
- SFTPA1 (surfactant protein A1)
- SNAP25 (synaptosome associated protein 25)
- SOCS3 (suppressor of cytokine signaling 3)
- SPINK5 (serine peptidase inhibitor Kazal type 5)
- TGM4 (transglutaminase 4)
- TLR5 (toll like receptor 5)
- TULP1 (TUB like protein 1)

Set: Kb spleen scanned ranged promotor, PMC5371264 (Table2)
Study: PMC5371264
